Organism: Homo sapiens
Source: Enrichr library LINCS L1000 Chem Pert
Set type: genes differentially expressed after treatment with a drug or compound
Resource: https://clue.io/

Up-regulated or higher (15):
NRG1 KDM4A ASRGL1 C2CD5 PDE4DIP ADH5 CDX1 ATP6V1E1 CLCNKB NALF2 TRPM3 AOX1 FGA SNCA TAF1D

Down-regulated or lower (18):
- GFI1B (growth factor independent 1B transcriptional repressor)
- IMPDH1 (inosine monophosphate dehydrogenase 1)
- DOCK2 (dedicator of cytokinesis 2)
- NOP14-AS1 (NOP14 antisense RNA 1)
- CDK19 (cyclin dependent kinase 19)
- CIB2 (calcium and integrin binding family member 2)
- CENPS (centromere protein S)
- ACTB (actin beta)
- CLDN7 (claudin 7)
- CAT (catalase)
- LSR (lipolysis stimulated lipoprotein receptor)
- OXCT1 (3-oxoacid CoA-transferase 1)
- RFNG (RFNG O-fucosylpeptide 3-beta-N-acetylglucosaminyltransferase)
- CCL18 (C-C motif chemokine ligand 18)
- USP7 (ubiquitin specific peptidase 7)
- GRN (granulin precursor)
- COG7 (component of oligomeric golgi complex 7)
- ESS2 (ess-2 spliceosome associated protein)

Gene set: CPC014 PC3 24H-s1064-10.0
